Organism: Mus musculus
Source: KEA3, kinase perturbations GEO library
Content: genes that change after a single kinase is perturbed (GEO study)

Genes (327):
LOC100041151, Gmpr, Cdk8, Hnrnph1, Grina, Cdk18, Fcer1g, Ephx1, Il11ra1, Pdia5, C1qa, Prnp, Tmem64, Entpd4, Srp14, D7Ertd481e, Setd1b, Lgmn, Nrbp2, Tmem176a, Vnn1, Gatm, Adrb2, Nectin1, Stard10,
Ctsb, D14Ertd426e, H2-K1, Hba-a1, Ccnd2, Btg2, Alb, Pla2g15, Pbxip1, Chst11, Agtr2, Krt7, Rgs2, Mtch1, Fcgr1, Ackr3, Chpf, Nt5dc1, Tmem45a, Hddc3, Pisd, Igfbp3, C1ra, Arap2, Tgfbr2,
4930406D14Rik, AI413331, Ctsz, Myd88, Pid1, Pdrg1, Abca3, Lxn, Hmox1, Bace1, Cish, Nabp1, Wipi1, Ell2, Isca1, Fth1, Clstn1, Nucb2, H4c17, Arhgef28, C1qtnf5, Aldob, Bst2, Rps27l, Rnf215,
Glrx, Itm2c, Matn2, Slc48a1, LOC402769, Ccdc122, Tmbim6, Mt2, Slc12a4, Sema3f, Egr1, Med21, Ypel5, A730082K24Rik, Tmsb10, LOC100041179, Alox5ap, C87583, C1qc, Ehd4, C1qb, Col3a1, Irf8, Nrep, Tcea3,
Mfap4, Imp4, Ecm1, Itm2a, Mrpl32, Aldh1a1, Mt1, C78242, Bsg, Efhd2, Gltp, Cd200, Fcgbp, Adprh, Txnip, Hbb-b2, Ctsd, Laptm4a, Cd55, Mad2l1, Ptp4a3, 2210408F21Rik, Lrpap1, C77713, Serinc3,
Ndrg2, Tgm2, Dph2, P4ha1, Lpcat3, Ptpn6, Serpina3g, Haus8, Abhd12, Gyg1, Gdap1, Ppbp, Klhl42, Plin2, Cux1, Nfix, Tmed9, Entpd5, Mttp, AF085738, Ccpg1, Pdk1, Vsir, Tvp23b, Crip2,
Ltn1, Acadvl, Laptm5, AU018552, Prex2, Atp9a, D4Ertd100e, Malat1, Fcgrt, Arxes2, Gja1, Adm, Agpat5, Cog8, Ifitm3, Pdlim2, Mdm2, Glb1, Disp1, Slc22a7, Dpp7, D10Ertd140e, Ctsl, Ints6, Acaa2,
Neat1, Maged2, Exoc8, Lcp2, Lynx1, Crip1, Ctsh, Plpp3, Col1a2, Cap1, DXErtd770e, Slc20a1, F11r, Eid1, Adam8, Spp1, Itm2b, Fech, Msrb1, BC057552, Lcp1, Mmp23, Ptger4, Astl, Slc22a17,
D17Ertd763e, Pttg1ip, Alas2, Npepl1, Apoa1, Slc30a4, Anxa4, Commd9, Tmbim4, Rnf13, Timp2, Rflnb, G370120E05Rik, Dcxr, Cdh1, Mpp1, Acot7, Coq8a, AA407331, Naglu, Cbr2, Mgp, Sqor, Foxo1, Mxd4,
Tgtp2, Mvp, Gm2a, Rcn3, Prl2a1, Rspo2, Cyb5a, Mtus1, Etv5, Gss, C330018D20Rik, Vkorc1, Serpinf1, Nupr1, Cdo1, Dkk3, Lilrb4b, Tapbp, Ly6a, Mfge8, Hbb-b1, Il6st, Dysf, Pcolce, Dok1,
Arap1, C86942, Cd81, A630039O03Rik, Slc31a2, Rabgap1, Cpeb2, Sgk1, Ciao2b, Ero1a, Plac8, Sh2d4a, Fah, Gsn, Tprn, Irs3, Igf1, Acot9, Castor1, Ypel3, Col6a2, Cemip, Trim46, Gjb3, Tle5,
Pskh1, Pip4p1, Fkbp9, Selenom, Pde7a, Vcan, Selenop, Mapk13, Eprn, BC031353, Oxsm, Rigi, Sephs1, Ccdc80, Ghdc, Cst3, Bcl2l1, Col5a2, Depdc7, Lyz2, Slc27a4, Ccs, Pcyox1, Fam107a, BC011248,
Gpx3, Pon3, Cyb5r3, 8030402F09Rik, App, Cybb, Psap, Wdr81, Echdc1, Map1lc3a, LOC236604, Selenow, Itgb5, Ppp1r3b, Pisd-ps3, Man2b1, Plaat3, P2rx4, Dcn, Hdhd3, Adgra1, Eif2s3y, Ly6e, Lpl, Stx17,
Ctsc, Fam234a

Set: MET ACTIVEMUTANT MOUSE GSE11319 SAMPLE 2004
